Organism: Homo sapiens
Source: Enrichr library Gene Perturbations from GEO
Set type: genes differentially expressed after knockdown, knockout, mutation or overexpression of the named gene
Resource: http://www.ncbi.nlm.nih.gov/geo/

Up-regulated or higher (270):
RGS22, DGAT2, PLAU, ZNF680, SLC4A11, RHOBTB3, BOLA1, CCDC110, SPATA24, APRT, NICOL1, SESN1, ALDH1A3, DEPP1, ZNF114, LINC02909, TMPO-AS1, BRWD3, SLC68A1, ALDH16A1, TSPAN13, POLR2L, MAGOHB, SETMAR, SFN,
SPINK1, PLPP6, LOC101927248, ANXA2P1, B3GALT4, PDP1, MBD4, MAP7D2, BHMT, LMCD1, AXIN2, PUS10, VTRNA1-1, QTGAL, CCL26, RNU4ATAC, PGLS, CES2, VAMP5, VWA5A, NDC80, PCF11, ATOSA, BTN3A3, DLGAP1-AS1,
LINC00930, BCL2L15, ARMC5, TRIM31, PART1, CFAP206, MIR29B2CHG, ELF3, ITIH2, ZNF311, LMOD3, CAVIN3, PEX11G, LRRC37A3, FABP6, RNF141, RTRAF, RNF170, EGR2, MIR1915HG, NRTN, SHISA2, UNC5CL, NDUFA5, SMPD2,
FCRLB, STMN3, CRABP2, ZFYVE26, LINC00543, RIMS3, SOX9, CROT, ZNF415, CCM2L, APOLD1, SAMD9, GPR19, IL32, SH3BP5L, ILF3-DT, ACY3, LOC283070, ACBD4, RHOF, ADGRE1, DEMA1, MANCR, TP53INP1, ADGRF1,
CDH6, LOC100132352, NMI, MAT2A, RASL11A, BLACAT1, GPAA1, MBOAT2, DDC, GPCPD1, SIX4, DKK1, TRIM38, CD163L1, MYLK4, FOSB, ZNF185, AOX1, RAB36, VTRNA1-2, ST3GAL2, ZNF354A, IFT70B, ITCH-IT1, APOBEC3B,
CRIP1, TERC, LINC00339, PTPRH, DCP2, ANGEL2, PGM2L1, CAPG, CYB561D1, CCDC88B, ZDHHC12, TMT1B, HYLS1, E2F1, ZNF18, ERCC6L, HTRA1, HMMR, TNFSF10, SCAND3, MTURN, AVEN, LOC401052, ATOH8, SFR1,
ZNF813, ZC3H4, TCN1, TSHZ1, SNORA67, CIRBP, PSKH1, ATP9B, PSRC1, CASTOR3P, PPP1R13B, FBXO16, TMEM140, TLCD1, LRRFIP1, SNAR-A1, LBX2, ZNF20, SAMD13, ZNF747, OIP5, TMT1A, NT5DC2, SERPINA1, CMYA5,
ZNF254, ETAA1, GMIP, KRT15, RHEX, CTSK, NPR2, LAMC2, IL1R1, C6orf52, CGNL1, TRANK1, ARL14, MIR130A, SCARNA18, YPEL3, ZNF784, VTRNA2-1, SLC29A3, HOXB5, ZNF91, AFAP1L2, C4orf33, ADI1, HNF1A-AS1,
ZNF480, SLX4IP, METTL27, PCDHB19P, GCNT1, LRRC49, BNC2, GET1, CERS4, NAPEPLD, RDH5, S100A2, GFUS, ISL1, HENMT1, PRDM8, CDH16, MMP1, TMEM200A, NYNRIN, BCYRN1, CCDC74A, ACMSD, DUSP19, APOM,
DEPTOR, BCO1, KCNJ16, FMO4, SDSL, LCMT2, MTHFR, KCTD18, IFNAR1, UBD, HOXD1, MTHFS, PRRT1, NREP, MYO5A, KIF11, ZNF705G, LOC100630918, CAPN5, NDUFAF8, SHISA4, TUBD1, TMEM143, HYI, LPXN,
DYNLRB2, LRRN4, ANXA2R, NCOA5, MEPCE, AIM2, DANCR, EID2B, LOC153684, PDE1A, CPNE2, LRRC36, H3C11, CATSPER1, SLC9A8, ZNF69, SNORA7B, SNORA7A, ALDH5A1, ZNF43

Down-regulated or lower (330):
ACE2, ACSL3, ACTN4, ACTR1B, ADAM17, ADAM9, ADAMTS1, ADCK2, ADCY9, ADM, ADRA2B, AIF1L, AIRIM, AKAP10, AKR1B10, AKR1B15, ALDOC, AMD1, ANGPTL4, ANKRD1, ANXA13, AP1M1, ARHGAP44, ARHGEF28, ARK2C,
ARRDC3, ASAH1, ASNS, ATP2C1, ATP6V1A, B3GNT2, B3GNT4, BAIAP2L2, BCAT1, BMP6, BRPF3, BTBD1, C17orf58, C1QL1, C5orf22, CACUL1, CANX, CAPZA2, CBS, CCDC86, CCL20, CCN1, CCN2, CCND3, CCPG1,
CD55, CDK6, CEBPB, CEBPG, CFAP20DC, CFAP69, CHRDL2, CHST10, CHSY3, CLIP4, CLK3, CNIH1, COMMD7, COQ8A, CP, CPNE3, CTDSPL, CTDSPL2, CYTH3, DDIT3, DDX10, DDX21, DEGS1, DHCR7, DOCK11,
DPH1, DUSP1, DUSP5, E2F2, EDIL3, EDN1, EDN2, EFHB, EIF3CL, EIF4E3, ELL2, ENO2, EPAS1, ERRFI1, ETV4, ETV5, EXOSC2, F3, FAM110C, FAM114A1, FAM131A, FAM234B, FGF2, FGF5, FNDC3B,
FOSL2, FOXQ1, FSTL3, FUT8, GADD45A, GADD45B, GDF15, GINM1, GK, GLRB, GMCL1, GNB4, GNG12, GOLGA8A, GPATCH4, GPN1, GPT2, GRPEL2, GUCY1B1, HDIP1, HEATR6, HES4, HILPDA, HK2, HOOK1,
HRK, HSF2, HSPA1A, HSPA1B, IFFO2, IFNB1, IGF2R, IGFBP3, IGFBPL1, IGSF3, IL12A, IPMK, IRS1, IRS2, ITPR1, ITPR3, IVNS1ABP, IWS1, JPH1, KCNJ10, KCTD15, KIAA1958, KLF5, KLF6, KLHL23,
LEAP2, LEMD2, LMAN1, LMO4, LOC389332, LONRF1, LOX, LRP8, LRRC19, LRRC41, MAP1B, MAP6D1, MAT2B, MCOLN2, MDFIC, MGAT4A, MIMS1, MIR1282, MIR21, MIR503HG, MKNK2, MOGS, MRGBP, MRPS6, MSANTD4,
MT1X, MTHFD2, MXD1, MYBBP1A, MYC, NDRG1, NDUFS1, NEB, NOLC1, NOMO3, NOP16, NT5DC1, NUAK2, NUP153, OLIG2, OSMR, OTUD6B, P2RY11, PAQR5, PER3, PFKFB3, PFKFB4, PHF21B, PHGDH, PIM1,
PIM3, PITX1, PLK2, PNCK, PNMA2, POGLUT1, POLG, PPAN, PPAN-P2RY11, PPAT, PPFIA4, PPP1CC, PPP1R12A, PPP1R14C, PPP1R15A, PPP1R3B, PPP1R3C, PPP3CC, PPRC1, PPTC7, PRRG1, PTGS2, PWP2, QSOX2, RAB11FIP1,
RAB3IL1, RAD23A, RAP1GAP, RASEF, RBCK1, RBPMS2, RILPL1, RNA18S5, RNA5S9, RND3, RNF138, RNF187, RNF215, RPN2, RSL1D1, SARS1, SCD, SCIN, SDC2, SEC14L1, SELENOI, SERTAD2, SGPP1, SHROOM2, SIAH2,
SLC15A4, SLC17A2, SLC22A15, SLC25A22, SLC27A5, SLC2A1, SLC38A1, SLC39A6, SLC3A2, SLC5A3, SLC6A15, SLC7A1, SLC7A5, SLC9A5, SLCO4A1, SMPDL3A, SNAP91, SNHG1, SNHG15, SNHG8, SNORA64, SNORA73B, SNORD100, SNORD22, SNORD25,
SNORD31, SNORD38A, SNORD76, SNORD99, SNX4, SPATA2, SPINT1, SPNS2, SPOPL, ST3GAL5, STARD3NL, STAU2, STK17A, SYBU, TAC1, TENT4B, TEX19, TFRC, TGFB2, THBS1, THEM6, TINAGL1, TMEM123, TMEM167B, TMEM45A,
TNFRSF12A, TNFRSF21, TPST2, TRIB3, TRUB1, TSKU, TSPAN9, TTLL7, TUFT1, TXNRD1, UAP1, UBE2R2, UBR4, UCK2, UGT1A10, UGT1A6, ULBP1, UPK1A, URB2, WDR3, XPOT, YAP1, YIPF6, ZBTB43, ZMIZ1,
ZMYND19, ZNF281, ZNF484, ZNF664, ZRANB1

Set: YAP1 KD human GSE50053 sample 2927
Study: GSE50053
